# CRCGN009_HEPG2_24H:N09

Organism: Homo sapiens
Source: Harmonizome dataset Carcinogenome Chemical Perturbation Carcinogenicity Signatures
Set type: small molecule perturbation
Association: gene-small molecule perturbation associations by differential expression of gene following small molecule perturbation
Measurement: gene expression by L1000 assay

o-nitrotoluene 10.1 um perturbation at 24 h in HEPG2 (Carcinogenome)

Increased expression (24):
ATP11B, MYLK, E2F2, UBQLN2, PTK2, AGL, INPP4B, CXCL2, CBR3, LCN2, KCNK1, LPAR2, CEP57, TEX10, NUDT9, GSTZ1, CCNF, CCNE2, MAP3K4, HLA-DRA, GATAD2A, CDKN2D, MLLT11, CETN3

Decreased expression (18):
HERPUD1 CHMP4B DNAJA3 CNDP2 CCNB1 CDKN1B TLR4 UGDH CAB39 PCNA CCNB2 CSK ILK PLEKHJ1 GLOD4 HMG20B DHRS7 TLCD3A
